Gene list: Hdac5 Interactome In Striatum Of Q20 And Q140 HD Mice PMID31040226
Species: Homo sapiens
Database: Enrichr library HDSigDB Human 2021
Study: PMID:31040226
Set type: gene signatures collected for Huntington's disease research
Resource: https://www.hdinhd.org/

Genes (84):
MDH1 TUBG1 TUBG2 PLG F2 PKP1 DSP TUBGCP5 SFN PSMB1 HSDL2 SKP1 THBS1 MZT1 TUBGCP2 PPP2R1A YWHAH TUBGCP4 ACAA1 ARHGEF7 CAT MDH2 GDI2 CFB MTUS2
HBA1 SCP2 FMNL1 PCM1 PGK1 NEDD1 C3 SUPT6H HOMER3 YWHAE HBA2 TUBGCP6 HSP90B2P NID1 FN1 PPP2R2A FRY RAN ENO1 HSPA4 LDHA HDAC5 NFAT5 ALB ENO3
PFN1 ARHGEF12 PCMT1 TUBGCP3 GIT1 EEF2 ITIH3 TAGLN2 TF HSD17B4 HSP90B1 SERPINF1 AMFR ARHGAP12 PPP2CA IMMT NCCRP1 A2M PKM COL1A1 YWHAQ F5 IDH2 ACOT13 CHCHD6
FBXW11 NME7 CCDC177 MZT2A ANXA1 MZT2B CTSD PPP2R2D ECI2
